# BRD-K02708799_GSK-1059615_MCF7_3_h_1.11_um

Organism: Homo sapiens
Source: Harmonizome dataset LINCS L1000 CMAP Signatures of Differentially Expressed Genes for Small Molecules
Set type: small molecule perturbation
Association: gene-small molecule associations by differential expression of gene following small molecule perturbation
Measurement: gene expression by L1000 assay

Increased expression (109):
- TWIST1 (twist family bHLH transcription factor 1)
- MARF1 (meiosis regulator and mRNA stability factor 1)
- IRF7 (interferon regulatory factor 7)
- PTGER4 (prostaglandin E receptor 4)
- DHRS2 (dehydrogenase/reductase 2)
- H1-0 (H1.0 linker histone)
- LAMP5 (lysosome associated membrane protein 5)
- KIF14 (kinesin family member 14)
- STAT1 (signal transducer and activator of transcription 1)
- GZMK (granzyme K)
- GREM1 (gremlin 1, DAN family BMP antagonist)
- PAN2 (poly(A) specific ribonuclease subunit PAN2)
- AHR (aryl hydrocarbon receptor)
- LEF1 (lymphoid enhancer binding factor 1)
- IFITM1 (interferon induced transmembrane protein 1)
- SERPINE1 (serpin family E member 1)
- IL7R (interleukin 7 receptor)
- PLA2G2A (phospholipase A2 group IIA)
- COCH (cochlin)
- TMEM176B (transmembrane protein 176B)
- TNS3 (tensin 3)
- SORD (sorbitol dehydrogenase)
- HERC5 (HECT and RLD domain containing E3 ubiquitin protein ligase 5)
- MAGEA3 (MAGE family member A3)
- TIMP1 (TIMP metallopeptidase inhibitor 1)
- GNLY (granulysin)
- IFI27 (interferon alpha inducible protein 27)
- TNFSF10 (TNF superfamily member 10)
- SOD2 (superoxide dismutase 2)
- VNN1 (vanin 1)
- APBB2 (amyloid beta precursor protein binding family B member 2)
- RASGRP1 (RAS guanyl releasing protein 1)
- TMT1A (thiol methyltransferase 1A)
- 1060P11.3
- DDX17 (DEAD-box helicase 17)
- CPE (carboxypeptidase E)
- PRKCH (protein kinase C eta)
- PEG10 (paternally expressed 10)
- MAP7 (microtubule associated protein 7)
- IFIT2 (interferon induced protein with tetratricopeptide repeats 2)
- DPP4 (dipeptidyl peptidase 4)
- HPGD (15-hydroxyprostaglandin dehydrogenase)
- CXCL10 (C-X-C motif chemokine ligand 10)
- CCL5 (C-C motif chemokine ligand 5)
- DLK1 (delta like non-canonical Notch ligand 1)
- PARP8 (poly(ADP-ribose) polymerase family member 8)
- IFIT1 (interferon induced protein with tetratricopeptide repeats 1)
- CSGALNACT1 (chondroitin sulfate N-acetylgalactosaminyltransferase 1)
- HLA-DQA1 (major histocompatibility complex, class II, DQ alpha 1)
- TNFSF4 (TNF superfamily member 4)
- BST2 (bone marrow stromal cell antigen 2)
- TBX3 (T-box transcription factor 3)
- ISG15 (ISG15 ubiquitin like modifier)
- SHTN1 (shootin 1)
- RHOBTB3 (Rho related BTB domain containing 3)
- WIPF2 (WAS/WASL interacting protein family member 2)
- CCND2 (cyclin D2)
- IFIH1 (interferon induced with helicase C domain 1)
- TGFB1 (transforming growth factor beta 1)
- APOBEC3B (apolipoprotein B mRNA editing enzyme catalytic subunit 3B)
- CLDN3 (claudin 3)
- IGHM (immunoglobulin heavy constant mu)
- UBE2L6 (ubiquitin conjugating enzyme E2 L6)
- PSD3 (pleckstrin and Sec7 domain containing 3)
- CHN1 (chimerin 1)
- DAB2 (DAB adaptor protein 2)
- HERPUD1 (homocysteine inducible ER protein with ubiquitin like domain 1)
- SLC2A10 (solute carrier family 2 member 10)
- NKG7 (natural killer cell granule protein 7)
- ALDH1A2 (aldehyde dehydrogenase 1 family member A2)
- PRKAR2B (protein kinase cAMP-dependent type II regulatory subunit beta)
- ADGRE5 (adhesion G protein-coupled receptor E5)
- ZNF217 (zinc finger protein 217)
- SORL1 (sortilin related receptor 1)
- PDGFRL (platelet derived growth factor receptor like)
- FST (follistatin)
- IGF2BP3 (insulin like growth factor 2 mRNA binding protein 3)
- KYNU (kynureninase)
- SLC39A6 (solute carrier family 39 member 6)
- KCNN2 (potassium calcium-activated channel subfamily N member 2)
- MT1E (metallothionein 1E)
- XCL1 (X-C motif chemokine ligand 1)
- TIPARP (TCDD inducible poly(ADP-ribose) polymerase)
- H2BC5 (H2B clustered histone 5)
- ADRB2 (adrenoceptor beta 2)
- RSRP1 (arginine and serine rich protein 1)
- FGFR2 (fibroblast growth factor receptor 2)
- RGS1 (regulator of G protein signaling 1)
- ATF3 (activating transcription factor 3)
- P4HA2 (prolyl 4-hydroxylase subunit alpha 2)
- CCR7 (C-C motif chemokine receptor 7)
- IFI44L (interferon induced protein 44 like)
- NEDD9 (neural precursor cell expressed, developmentally down-regulated 9)
- FZD7 (frizzled class receptor 7)
- TSC22D1 (TSC22 domain family member 1)
- CXCL11 (C-X-C motif chemokine ligand 11)
- TOMM34 (translocase of outer mitochondrial membrane 34)
- KIF20A (kinesin family member 20A)
- MYOF (myoferlin)
- CD55 (CD55 molecule (Cromer blood group))
- PTPN6 (protein tyrosine phosphatase non-receptor type 6)
- FHL1 (four and a half LIM domains 1)
- YWHAB (tyrosine 3-monooxygenase/tryptophan 5-monooxygenase activation protein beta)
- MTUS1 (microtubule associated scaffold protein 1)
- TARP (TCR gamma alternate reading frame protein)
- MATN2 (matrilin 2)
- FN1 (fibronectin 1)
- GAS1 (growth arrest specific 1)
- ALCAM (activated leukocyte cell adhesion molecule)

Decreased expression (74):
- ACTA2 (actin alpha 2, smooth muscle)
- AKR1C2 (aldo-keto reductase family 1 member C2)
- AKR1C3 (aldo-keto reductase family 1 member C3)
- ALOX5AP (arachidonate 5-lipoxygenase activating protein)
- BEX1 (brain expressed X-linked 1)
- BIN1 (bridging integrator 1)
- CD36 (CD36 molecule (CD36 blood group))
- CD59 (CD59 molecule (CD59 blood group))
- CEACAM5 (CEA cell adhesion molecule 5)
- CEACAM6 (CEA cell adhesion molecule 6)
- CHMP6 (charged multivesicular body protein 6)
- CLC (Charcot-Leyden crystal galectin)
- COX7A1 (cytochrome c oxidase subunit 7A1)
- CRYAB (crystallin alpha B)
- CTSC (cathepsin C)
- CX3CL1 (C-X3-C motif chemokine ligand 1)
- CXCL5 (C-X-C motif chemokine ligand 5)
- CXCL8 (C-X-C motif chemokine ligand 8)
- CYTL1 (cytokine like 1)
- DCBLD2 (discoidin, CUB and LCCL domain containing 2)
- DEFB1 (defensin beta 1)
- EGR2 (early growth response 2)
- ELANE (elastase, neutrophil expressed)
- EREG (epiregulin)
- FABP5 (fatty acid binding protein 5)
- G0S2 (G0/G1 switch 2)
- GEM (GTP binding protein overexpressed in skeletal muscle)
- GNAI1 (G protein subunit alpha i1)
- GPX3 (glutathione peroxidase 3)
- HMGA2 (high mobility group AT-hook 2)
- HOPX (HOP homeobox)
- ID1 (inhibitor of DNA binding 1)
- IFRD2 (interferon related developmental regulator 2)
- IL1RN (interleukin 1 receptor antagonist)
- INSIG1 (insulin induced gene 1)
- JAG1 (jagged canonical Notch ligand 1)
- JMJD6 (jumonji domain containing 6, arginine demethylase and lysine hydroxylase)
- KCNMA1 (potassium calcium-activated channel subfamily M alpha 1)
- KLF10 (KLF transcription factor 10)
- KRT14 (keratin 14)
- LMO4 (LIM domain only 4)
- LYPLA1 (lysophospholipase 1)
- MLLT11 (MLLT11 transcription factor 7 cofactor)
- MMP3 (matrix metallopeptidase 3)
- MYLK (myosin light chain kinase)
- NCK1 (NCK adaptor protein 1)
- NR2F6 (nuclear receptor subfamily 2 group F member 6)
- NRN1 (neuritin 1)
- NUP58 (nucleoporin 58)
- ODC1 (ornithine decarboxylase 1)
- PHLDA1 (pleckstrin homology like domain family A member 1)
- POSTN (periostin)
- RNASE3 (ribonuclease A family member 3)
- RPS4Y1 (ribosomal protein S4 Y-linked 1)
- S100A8 (S100 calcium binding protein A8)
- S100P (S100 calcium binding protein P)
- SIK1 (salt inducible kinase 1)
- SLC16A4 (solute carrier family 16 member 4)
- SLC2A3 (solute carrier family 2 member 3)
- SLC4A4 (solute carrier family 4 member 4)
- SLPI (secretory leukocyte peptidase inhibitor)
- SNAP25 (synaptosome associated protein 25)
- SOX9 (SRY-box transcription factor 9)
- SPP1 (secreted phosphoprotein 1)
- SRGN (serglycin)
- TARBP1 (tRNA guanosine 2 -O-methyltransferase TARBP1)
- TEX10 (testis expressed 10)
- TFF3 (trefoil factor 3)
- TIMP4 (TIMP metallopeptidase inhibitor 4)
- TM4SF1 (transmembrane 4 L six family member 1)
- TUBA1A (tubulin alpha 1a)
- UTP14A (UTP14A small subunit processome component)
- WFDC2 (WAP four-disulfide core domain 2)
- ZMYM2 (zinc finger MYM-type containing 2)
